CRCGN015_MCF10A_48H:H15
Homo sapiens, Harmonizome dataset Carcinogenome Chemical Perturbation Carcinogenicity Signatures

methyl methacrylate 10.94 um perturbation at 48 h in MCF10A (Carcinogenome)

Set type: small molecule perturbation
Association: gene-small molecule perturbation associations by differential expression of gene following small molecule perturbation
Measurement: gene expression by L1000 assay

Increased expression (27):
EAPP, TLR4, MAP2K5, HYOU1, ALDOC, CXCL2, CHEK2, KBTBD11, CCDC85B, TLCD3A, KCTD5, LRRC41, EVL, TUBA1B, H2AX, ANAPC1, PELI2, TMEM135, KLHL26, SETMAR, DDX3Y, TRAM2, EXT2, DBNDD1, EIF1AY,
USP7, TSEN2

Decreased expression (21):
- PLS1 (plastin 1)
- MT2A (metallothionein 2A)
- PSMD10 (proteasome 26S subunit, non-ATPase 10)
- VIM (vimentin)
- KRT14 (keratin 14)
- KRT7 (keratin 7)
- WBP1L (WW domain binding protein 1 like)
- ATG3 (autophagy related 3)
- TM9SF3 (transmembrane 9 superfamily member 3)
- RPN1 (ribophorin I)
- PTTG1IP (PTTG1 interacting protein)
- DNAJC12 (DnaJ heat shock protein family (Hsp40) member C12)
- GFPT1 (glutamine--fructose-6-phosphate transaminase 1)
- GLOD4 (glyoxalase domain containing 4)
- SLC35A5 (solute carrier family 35 member A5)
- PLK2 (polo like kinase 2)
- IRS1 (insulin receptor substrate 1)
- ZMIZ1 (zinc finger MIZ-type containing 1)
- ELOVL1 (ELOVL fatty acid elongase 1)
- IDH1 (isocitrate dehydrogenase (NADP(+)) 1)
- CSRP2 (cysteine and glycine rich protein 2)
